# LJP006 HME1 24H-KIN001-043-1.11

Organism: Homo sapiens
Source: Enrichr library LINCS L1000 Chem Pert
Set type: genes differentially expressed after treatment with a drug or compound
Resource: https://clue.io/

Up-regulated or higher (98):
AGT, ALOX5, AREG, ARHGEF2, ARL4C, ASNS, ASS1, ATF4, AXIN1, BTG3, C8orf33, CARS1, CBS, CCL20, CCL8, CCNB1IP1, CCNE1, CEBPG, CHAC1, COBL, CTH, CXCL5, DDIT3, DDX21, DKC1,
DNAJC10, EIF4EBP1, EPRS1, EREG, EXOSC4, FKBP14, GARS1, GDF15, GFPT1, GLRX, GMDS, GRB10, HK2, HLA-DQA1, HSPA9, IARS1, ICAM1, IER3, IFRD1, IFRD2, IGF2R, IGKC, IL6R, INHBE, ITPR3,
LONP1, LTF, MAGEA3, MARS1, MMP12, MOCOS, MTHFD2, NIBAN1, NTRK2, ODC1, PCK2, PDE4DIP, PHGDH, PHLDA2, PMAIP1, PPIB, PRAME, PSAT1, PSPH, PTGS2, PYCR1, RHOBTB3, ROBO1, RRAGD, SARS1,
SEL1L3, SHMT2, SLC1A4, SLC1A5, SLC2A3, SLC38A1, SLC39A14, SLC39A8, SLC3A2, SLC7A1, SLC7A11, SQSTM1, STC2, TARS1, TFPI, TFRC, TNFRSF10B, TOM1L1, TRIB3, VEGFA, WARS1, XPOT, YARS1

Down-regulated or lower (126):
LOXL1, SPP1, ASPM, MYLK, C2CD5, SEMA3C, PEG10, RHOV, ADRB2, SMAD3, AXL, KRT14, LTBP2, C7, ACAT2, HMMR, FKBP1B, ZNF22, PRSS23, FDFT1, HMGB3, HOXC6, PINK1, CCNB2, LYPD1,
TMT1A, MAGED1, BNIP3L, RHOB, BEX1, DPYD, IDI1, STMN1, PECAM1, DEPP1, SRI, TXNIP, CCNG2, ATP2B4, HSPA2, COL1A2, STON1, SH3BGRL, CRYBG1, PBX1, FHOD3, PDCD4, PTN, HSPB1, LDB2,
NNMT, LDLR, RIN2, SCD, RASA1, GJA1, ZMIZ1, CHIC2, CDC25B, FADS2, SERPINE1, LAMA3, CAV2, GPRC5B, AKAP7, COL1A1, ARMCX2, SPARC, YPEL5, FLRT2, PDGFA, TOP2A, TMSB15A, TSPYL5, TPM1,
OPN3, CKS2, AOX1, MARCKS, DKK3, TGM2, NUDT11, AMOTL2, RGS2, LBH, ARHGAP29, CENPF, COL6A1, FSTL1, NPTX2, NEK2, SPOCK1, CCN2, SQOR, CAMK2N1, F2R, DAB2, NR2F2, TUBA1A, EFEMP1,
LIMA1, MGP, COX7B, COL4A2, KIF20A, PTTG1, WDTC1, CD59, FBN1, COL4A1, THBS1, DLGAP5, ADI1, DKK1, TMPO, POLD4, REEP1, SNX7, TMEM50A, WWTR1, UCHL1, INSIG1, AURKA, CITED2, NREP,
HMGCS1
